CRCGN010_HEPG2_24H:F17
Homo sapiens, Harmonizome dataset Carcinogenome Chemical Perturbation Carcinogenicity Signatures

dimethylformamide 2.66 um perturbation at 24 h in HEPG2 (Carcinogenome)

Set type: small molecule perturbation
Association: gene-small molecule perturbation associations by differential expression of gene following small molecule perturbation
Measurement: gene expression by L1000 assay

Increased expression (39):
E2F2, MLLT11, MYLK, CHEK2, ATP11B, ANO10, PNKP, CHMP6, PHKA1, PLS1, ABCC5, GSTZ1, STK10, TIAM1, HSPA1A, CEMIP2, CCNF, LPAR2, SNRPD3, NUDT9, EVL, VGLL4, SSBP2, TEX10, MRPL30,
SAA4, VNN1, GLDC, PITX2, CHSY1, SAA2, DVL3, RFC5, ADAM10, DHODH, DLGAP3, GRB10, MYL1, KCTD12

Decreased expression (40):
CCNB2, GNAS, KDM3A, LDHD, TIMM9, ZNF586, UGDH, SLC7A5, HERPUD1, IARS2, CDC20, TM9SF3, PCK2, FBXL12, RAI14, FIS1, RHEB, COG4, FBXO7, PTPRK, RRP12, CUL1, DUSP11, PEG10, ITGB1BP1,
DNAJB6, GREM1, ZW10, ADI1, RFPL3, LRRK1, GNG11, STAP1, CLIC5, ZNF282, TREML2, FKBP4, CD40LG, SLC13A3, FTSJ1
